Experiment: NFX1
Organism: Homo sapiens
Source: ChEA3 benchmark signatures
Content: genes that change after knockdown of a transcription factor in a lymphoblastoid line

Genes (600):
SLC27A5, DCLRE1C, PMM1, SH3YL1, P2RX4, ALAD, NLRP3, DHODH, DLD, MADD, NUDCD2, LPAR2, SNX3, NRN1, SPRYD7, PPM1B, ZXDB, BACH1, STK24, NHLRC3, TPST1, LINC00452, FOXK2, SUSD6, ELK4,
FAM168B, FKBP2, PTK2B, TRIM11, SYNE2, SHLD1, VKORC1L1, RIPOR2, NUP50, TMUB2, CCNH, ZNF607, NOTCH1, WDR74, DKFZP586I1420, MON1B, TAF12, FAAP20, TIMP1, ARHGAP9, HAUS8, CCDC47, BTG2, RIMOC1, FAM86DP,
GPR137, BTF3, MAML1, GPAM, INSIG1, SETD1A, RAP2C, DCAF6, LRG1, ASAH1, PEG10, SREK1, HSD17B14, BCAT2, ENOSF1, HSPA8, TNFRSF10B, DCAF4, PKP4, MRPL49, H2BC5, STAT6, E2F2, FLII, S100A10,
TOMM34, NIN, LYLDT1, TMEM14A, RUBCN, SUCNR1, IZUMO4, LIN7A, METAP1, OAS3, FAM53C, PALB2, SLC25A19, TRAFD1, REC8, FLNA, PLA1A, DDR1, MKLN1, GALK1, FEZ2, ABRAXAS2, PLXDC2, PATL1, FAM110A,
TMEM248, KCTD10, TECPR1, APTX, HDAC8, BLOC1S4, FCER2, TRANK1, STX5, NCAN, GMPPA, SWT1, AMD1, STK25, DAPK3, MGAT4B, EARS2, TMEM80, TEX10, VOPP1, R3HDM1, NFX1, CSTB, GPBP1, VPS4A,
STAM, ZFPL1, NAPRT, APIP, ZNF341, KCNH6, ZBTB44, HDHD3, ERGIC3, ELP5, CXCR5, TSPAN3, ZBTB11, DNAJB11, PDPR, MRPS2, SNIP1, AKIP1, FAM20B, FDPS, GNG7, COQ8A, TRO, SGCB, ACYP2,
CCT4, CASP9, GNA12, CNPY3, NUDT1, STARD3NL, SPTLC1, ZNF329, BTRC, FOXRED1, ZNF326, MPC2, CD82, DYNLL2, ASXL2, ACACA, CFAP119, RBM43, NT5E, UVRAG, IGIP, SPIN3, PTPN4, PLEKHA1, ZNF23,
MAP2K5, CRCP, CNOT8, RRAS2, CSNK1G1, BLTP2, BTBD2, YDJC, TIMM23, NEDD9, RRP7A, FAM76B, ATG5, CTNS, IQSEC1, PRKCH, USF2, SSBP3, DTYMK, EDF1, AVPI1, ZNF275, GFOD3P, KLHL18, EFCAB14,
IFFO2, MANBAL, APPL1, N4BP2, DAPP1, ZNF16, MMS19, CENPQ, MIR1228, MINPP1, ACP4, SLC71A2, RPUSD4, ALG12, KIF20A, IL1A, APBA3, RAD51AP1, CD164, GSDMB, JAK2, CENPT, WDSUB1, SCFD2, OIP5,
ELK1, METTL25, SMIM14, RAB11A, FASTK, MYOM1, SACS, RTL8A, DUSP11, RELA, FAM199X, PTK2, TNFSF14, SACK1F, LTA, NSG2, DDX19B, TPP1, AP3M2, MED29, ZNF414, LINC00290, RPA2, ATP6V0C, MYO9B,
BRD10, PIK3AP1, C6orf47, QPCTL, PRPS2, FNDC3A, RGMA, CEP131, CCDC77, LYRM1, MFSD6, ZNF223, TRAM1, ANAPC5, CDCA7L, TBCB, SORBS3, CAPRIN1, FHL3, INTS8, ATP6AP2, KRTAP10-11, ZNF784, IQGAP2, FKBP1A,
PPP4R1, PUSL1, CHMP4A, SLC35B3, CHCHD6, CCDC137, SLC33A2, MAP3K8, RPSAP9, COX4I1, TARBP1, CEP170, CLK1, RNF4, EMG1, TSC22D4, SSR3, RPL10, HIF1A, SNORA14B, RSRP1, IFI35, TIA1, CLN6, RNPEP,
MARCHF6, UQCRH, DNAJC14, TRIP10, B3GALNT1, CACNA1A, LEMD3, TCF4, LAMTOR5, RDH11, CTSS, PARP6, B2M, PANK1, IVNS1ABP, NLRP2, MCM7, NDEL1, DCTN3, LY6G5C, CASP2, ATP5F1A, NOAZFP, MED13L, RHOBTB2,
TNC, EP300, CWC27, ARPC5L, FUT8, EBLN2, STX6, HYAL2, RNF10, GALC, DNAJC2, ZNF260, BRD7P3, MCM9, RIPK2, NT5DC1, TMEM230, MKKS, REXO5, ARIH2, SAT1, NEK1, RSRC2, SLC35E3, ELF1,
RB1CC1, GPATCH2L, SCOC, ANKFY1, MVP, PNPLA8, SLC25A10, EXOSC10, H3-3B, FBXO30, SELENOO, ZNF672, WT1, CWF19L2, ARFGEF1, AP1M1, TTC19, TMEM9B, RBFA, SCAF4, POC1A, TMCO1, SPSB3, USP1, RTRAF,
SORL1, PKIG, POU6F1, IL15, NOLC1, HARS1, PLPP3, WDR19, JADE2, SPRR1A, EPS8, SEMA4F, USP7, WDR70, BMP2, RBM33, CEP78, CCT8, IL2RG, DRG2, ITCH, KCNN4, MYADM, FLOT1, PRKCQ,
HYAL3, GGA2, CD38, KDM3A, CDH15, RAD51D, FGFR4, CD68, ABHD18, OST4, TNRC6A, RBM22, AACS, LMTK3, IFI6, VCPKMT, LRPPRC, DHRS11, FAH, FAM162A, PIGT, SEMA4A, BICRA, PLAU, AP5Z1,
TBC1D10A, WEE1, POP1, NDUFAF4, SETX, RERE, RPS19BP1, PHF3, NKIRAS1, ZNF74, GPN1, ZNF680, FBXO34, ZMYND19, FTSJ1, UBE2N, MMAB, PGRMC1, UNK, TRMT2A, CCDC171, EIPR1, ZKSCAN2, ZW10, HSPA5,
PIK3CG, TMEM8B, ZNF32, RNF19A, PLPP6, RAB13, PARP2, MRPL35, GCAT, CTNNA2, DPP7, IL4R, SLC46A3, IDS, PDCD6, ABHD12, FOXN3, SLC39A11, RARS1, SSRP1, TRIM26, HOXC6, KIF3B, QTRT1, RPS27A,
PSMA1, FAM222B, PBX4, SLC8B1, TSPAN31, FIS1, SNRPD1, IL1B, USP24, TTC1, PANX1, NFYC, MTRF1, INO80D, SPRYD3, BRF1, ZNF841, TNF, TAPBP, PSMG3, STARD4, INTS15, SRSF7, RAD17, TRIM4,
NAE1, INTS12, ZBP1, SPAG6, ATG9A, RTN2, TESK1, LRRC47, NEMP1, FAM241A, BMAL2, AAR2, UTS2, TNFSF9, LYPLA2, GPER1, ATXN10, MED15, SLC10A3, TCL1A, ZFAND5, OSTF1, MAFG, EZR, IFNAR1,
DMXL1, USP47, PAK2, CD244, ADAM10, CCDC174, DICER1, RUVBL1, SNRNP25, PGAM5, LGALS9, PDCD4, RNF169, SLC9A8, CHORDC1, PRPF19, INTS5, RFC3, COPS2, KRT18, DENND1A, ZNF324, SWI5, CHD8, SLC61A1,
DERL1, TMEM97, STIM1, LRRFIP2, ALAS1, DCP1A, CENPM, TNIP1, GTF2H3, RAD23A, FMO2, NXT1, CATSPER2, APOBEC3C, ATP8B4, UBA52, DCLRE1A, CDKN2A, ANAPC11, GSDMD, C1GALT1, CDK19, CCDC28B, KIF1C, DUSP22,
BCKDK, PNN, TPCN2, CD47, CSTF2T, CLTB, ZNF266, FBXW11, PLA2G15, LAMP5, LEF1, TBC1D10C, ABHD10, FAF2, SLCO4C1, GLCE, SEC22A, INSM1, CACFD1, MAP3K7, TRAF1, H2BC12, IRAK1, RPL13P5, FAM30A
